Organism: Homo sapiens
Source: Harmonizome dataset NIBR DRUG-seq U2OS MoA Box Gene Expression Profiles
Set type: drug perturbation
Association: gene-drug perturbation associations by differential expression of gene following drug perturbation
Measurement: gene expression by RNA-seq

Increased expression (47):
TIMM17B, ATOX1, RPS16, TNNT1, RPLP1, RPL37A, FTL, NDUFB10, POLR2E, RPLP2, BOP1, RPL18A, SEC61A1, NDUFA9, COX6B1, KRT17, GSTP1, HSD17B10, EIF6, IFITM3, TIMP1, COX8A, NDUFA11, VPS28, HSPB1,
NF2, UBB, MLF2, RPL18, LOC112694756, RPL28, MZT2B, S100A2, MYL2, HDGF, NDUFS5, YIF1A, RPS5, RPS27, UBA52, RPS3, ROMO1, RPL15, PHPT1, ERGIC3, COMMD4, EIF5AL1

Decreased expression (16):
- OSTC (oligosaccharyltransferase complex non-catalytic subunit)
- C1QBP (complement C1q binding protein)
- SRSF5 (serine and arginine rich splicing factor 5)
- ETFA (electron transfer flavoprotein subunit alpha)
- TMEM248 (transmembrane protein 248)
- SUPT6H (SPT6 homolog, histone chaperone and transcription elongation factor)
- BZW2 (basic leucine zipper and W2 domains 2)
- YBX1 (Y-box binding protein 1)
- RPL6 (ribosomal protein L6)
- KTN1 (kinectin 1)
- COL1A1 (collagen type I alpha 1 chain)
- HCFC1 (host cell factor C1)
- SCPEP1 (serine carboxypeptidase 1)
- NKIRAS2 (NFKB inhibitor interacting Ras like 2)
- TARDBP (TAR DNA binding protein)
- OIP5 (Opa interacting protein 5)

Gene set: AC-71-YF45_0.01uM
Dose=0.01uM (Novartis)
